Gene list: BRD-M86331534_BJM-ctd2-9_THP1_6.0_h_10.0_um
Species: Homo sapiens
Database: Harmonizome dataset LINCS L1000 CMAP Signatures of Differentially Expressed Genes for Small Molecules
Set type: small molecule perturbation
Association: gene-small molecule associations by differential expression of gene following small molecule perturbation
Measurement: gene expression by L1000 assay

Increased expression (106):
1060P11.3 ADIRF AMIGO2 ANKRD10 ARHGAP29 ARMCX1 ASNS ATF3 BCAM BEX1 BEX4 BHLHE41 BTG3 CBS CCN3 CCNG2 CD24 CDH1 CHI3L1 COL1A2 CPE CRABP2 CTNND1 CXADR CYP4B1
DDIT3 DDIT4 DEPP1 DPP4 DST DUSP4 EPHX1 EXT1 FOLR1 FZD7 GAGE3 GDF15 GEM GULP1 H1-2 H2AC6 H2BC4 HERPUD1 HSPA6 IGFBP5 JUN KDM3A KHDC4 KLK5 KRT14
KRT5 KRT6B LGR4 LIMCH1 LMO3 LOC100505650 LPAR6 MAPT MEIS2 MXI1 MYO6 NFIL3 NT5E OGT P3H2 PAPSS2 PELI1 PHLDA2 PLA2G4A PLEKHM1 PMAIP1 PNISR PPOX PPP1R3C PRP4K
PSAT1 PTN PTPRO RAD51AP1 RFNG RNASE1 SCGB1D2 SCGB2A2 SDC3 SHB SLCO3A1 SMARCA1 SOX9 SRRM2 SSPN STC2 TACSTD2 TBX3 TFRC TMEM45A TMSB15A TRIB3 TRIM2 TUBB2A TUFT1
VAMP1 VEGFA VTCN1 XBP1 ZNF395 ZNF451

Decreased expression (53):
- ABHD2 (abhydrolase domain containing 2, acylglycerol lipase)
- ASCC3 (activating signal cointegrator 1 complex subunit 3)
- ASXL2 (ASXL transcriptional regulator 2)
- AURKA (aurora kinase A)
- AZU1 (azurocidin 1)
- BASP1 (brain abundant membrane attached signal protein 1)
- CCNF (cyclin F)
- CDKN3 (cyclin dependent kinase inhibitor 3)
- CEBPA (CCAAT enhancer binding protein alpha)
- CENPA (centromere protein A)
- CENPF (centromere protein F)
- CLEC11A (C-type lectin domain containing 11A)
- COG2 (component of oligomeric golgi complex 2)
- CPVL (carboxypeptidase vitellogenic like)
- CYBA (cytochrome b-245 alpha chain)
- DLGAP5 (DLG associated protein 5)
- DNAJC12 (DnaJ heat shock protein family (Hsp40) member C12)
- FABP5 (fatty acid binding protein 5)
- GALNT14 (polypeptide N-acetylgalactosaminyltransferase 14)
- GRWD1 (glutamate rich WD repeat containing 1)
- IGF1R (insulin like growth factor 1 receptor)
- IKBKE (inhibitor of nuclear factor kappa B kinase subunit epsilon)
- IRS2 (insulin receptor substrate 2)
- KIF14 (kinesin family member 14)
- KIF20A (kinesin family member 20A)
- LAPTM4B (lysosomal protein transmembrane 4 beta)
- LPL (lipoprotein lipase)
- MAGED1 (MAGE family member D1)
- MYC (MYC proto-oncogene, bHLH transcription factor)
- NR2F2 (nuclear receptor subfamily 2 group F member 2)
- PCTP (phosphatidylcholine transfer protein)
- PCYOX1L (prenylcysteine oxidase 1 like)
- PLAC8 (placenta associated 8)
- PLIN3 (perilipin 3)
- PLK1 (polo like kinase 1)
- PRKAR1A (protein kinase cAMP-dependent type I regulatory subunit alpha)
- PTTG1 (PTTG1 regulator of sister chromatid separation, securin)
- S100P (S100 calcium binding protein P)
- SLC25A15 (solute carrier family 25 member 15)
- SLC5A6 (solute carrier family 5 member 6)
- SMA4
- SMCO4 (single-pass membrane protein with coiled-coil domains 4)
- SORD (sorbitol dehydrogenase)
- TEX10 (testis expressed 10)
- TLE1 (TLE family member 1, transcriptional corepressor)
- TLK2 (tousled like kinase 2)
- TMEM109 (transmembrane protein 109)
- TPX2 (TPX2 microtubule nucleation factor)
- TRIM14 (tripartite motif containing 14)
- TSEN2 (tRNA splicing endonuclease subunit 2)
- TSLIG3A (tRNA splicing ligase complex subunit 3A)
- TUBD1 (tubulin delta 1)
- ZNF652 (zinc finger protein 652)
